CTSD
Homo sapiens, Harmonizome dataset CM4AI KOLF21J CRISPRi Gene Perturbation Atlas

cathepsin D. This gene encodes a lysosomal aspartyl protease composed of a dimer of disulfide-linked heavy and light chains, both produced from a single protein precursor. This proteinase, which is a member of the peptidase C1 family, has a specificity similar to but narrower than that of pepsin A. Transcription of this gene is initiated from several sites, including one which is a start site for an estrogen-regulated transcript. Mutations in this gene are involved in the pathogenesis of several diseases, including breast cancer and possibly Alzheimer disease. [provided by RefSeq, Jul 2008] (NCBI Entrez Gene Database, 1509)

Set type: gene perturbation
Association: gene-gene perturbation associations by differential expression of gene A following perturbation of gene B
Measurement: gene expression by RNA-seq

Increased expression (221):
CD79A, XPNPEP2, LY86, ARID3C, FGD2, RXFP2, PI16, KLRK1, HEATR9, GLUD2, MILR1, CFHR1, NDRG1, TNFRSF19, VIT, CCDC17, TFPI, PCDHB16, ARL5C, DMP1, PTPRA, FPR2, SLC22A14, TMEM151A, PDZD9,
OR52H1, C9orf152, KCNE4, CPB1, GMNC, LGR5, PRDM13, LGALS2, CHRNB3, TPPP, DRP2, SFTPD, SLC16A6, LILRB5, MSC, GRIA2, DIRAS2, C19orf67, TCAF2, SLC39A5, TRPV3, ADAMTSL5, CHRNA10, LOC124900192, ODAD1,
ERO1B, ALDOB, MT3, ZNF726, BEND2, GPR33, SPIC, SPRR2F, RSPH4A, HTD2, JAML, SPATA31H1, ZC3H11C, PNMA6F, SMIM35, POU2AF2, GLYATL1B, GARIN6, H4C13, WDR97, CABCOCO1, TMPRSS6, TMPRSS3, PABPC1L2B, FMR1NB,
SAMD11, PGA4, ATP2B3, S100B, RASAL3, MYOC, APOBEC4, TLR8, COX8C, ASIC3, TFF2, ASB9, ZNF441, TSPAN8, TSPAN1, SPATA22, CSAG3, TUBA4B, UGT2A1, DLK1, SCRT2, MAP3K19, IGF2, TBX1, IL9R,
ANKRD33, PRAME, FAM209A, TH, CARNS1, SLITRK6, PIP, CLEC9A, MST1, POTEF, C7orf33, OCM, KLK12, P2RX6, CER1, CAMK2B, GCOM1, WFDC8, CRYBB3, NPFFR1, RSPH10B, SMKR1, AKR1B10, PNPO, VAX2,
MAGEB17, MUCL1, CCL17, TEKT2, COL17A1, SLC38A8, PATE2, MYADML2, NEUROD1, RBBP8NL, CSNK1A1L, GPR149, KCNA5, DRC1, SMCO3, PCDHGA12, GOLGA8T, ERAP2, LY6G6C, GSDMA, EMCN, CHST5, TLDC2, OR14A2, AHSG,
APOL3, LHX5, LCP1, LYPD5, CYP2W1, GRAPL, SYTL4, SLC34A3, IRX6, ANXA8, SPDYE2B, BPIFC, IFNK, LY6G6D, KCNJ8, SPINK1, DNAAF5, CFL2, ALPK3, PEX7, DBNDD2, HNF4G, PSME3IP1, SYNE2, BABAM1,
POPDC3, PPIL2, KATNBL1, TDRD6, CYP4B1, CPLX1, GCN1, TAF1, PIK3C2A, GADD45GIP1, TMEM255B, FGF2, SLC9A2, MAGIX, LURAP1L, IRAG1, KANK3, LEFTY1, TBCD, TAF3, SPATA17, ZBTB46, SHQ1, MRPS6, PPP1R21,
RCAN2, STYX, PAQR4, PRPF6, UVSSA, TRIM16, AFF2, MGAT2, CAPN10, TUBB3, NET1, PEX2, SCML2, CKAP2, AGT, MYL3, VPREB3, PWWP3B, MBLAC1, PRDM5, GPR3

Decreased expression (112):
CIMAP1D, NCF2, GFAP, SHISA7, VCX, ETV7, LVRN, DSPP, SPINT4, AFG2B, KCNH3, GCM2, C4orf51, HCRTR1, EGFL6, GARIN1A, STARD6, SPDYC, NHLRC4, ZNF575, MSX1, MLPH, ADAMTSL4-AS2, SIX2, UPK3B,
ABCC2, WIPI2, RORC, CNR1, TMEM253, ANKRD65, INSL6, GABRR1, BCO1, ADAM2, TEX11, DCAF12L2, GDPD4, AKR7A3, COL4A2, USPL1, CORO1A, NRXN2, FSTL5, KLF12, PIERCE1, PTS, WBP2NL, WDR12, CTSD,
ASXL1, TRMT2A, KCTD17, BLOC1S4, FNDC11, ELAPOR1, FNDC7, EP400, GM2A, HPD, GTPBP4, PHF13, FGD4, CHERP, CNDP2, CHD9, LAMTOR4, SRPRA, CDC42SE1, XDH, SPACA9, KCNAB3, CCDC24, C7orf25, ZNF763,
CHMP2B, TRAM1L1, CDK19, FLT3, TNFSF9, CDH26, CPB2, LDB3, OR2A12, KCNK2, GPC1, IFT74, DCXR, KCNG1, BRAP, KLHL3, PDPR, DPY19L1, CWC22, GBF1, WDR70, TCAF1, ZNF845, SLC25A33, SLC38A5,
UVRAG, TTYH3, PLS1, TAF4B, UROD, RANBP10, MSH5, TXNDC15, HNRNPA1L3, MRPL52, MANEA, TSNAX
